cyclobenzaprine-4252
Homo sapiens, Harmonizome dataset CMAP Signatures of Differentially Expressed Genes for Small Molecules

Set type: small molecule perturbation
Association: gene-small molecule associations by differential expression of gene following small molecule perturbation
Measurement: gene expression by microarray

Increased expression (100):
- CCDC170 (coiled-coil domain containing 170)
- CLTC (clathrin heavy chain)
- CDH6 (cadherin 6)
- CD79B (CD79b molecule)
- PCDH17 (protocadherin 17)
- ETV6 (ETS variant transcription factor 6)
- PDGFA (platelet derived growth factor subunit A)
- PTPRR (protein tyrosine phosphatase receptor type R)
- CNTFR (ciliary neurotrophic factor receptor)
- ART1 (ADP-ribosyltransferase 1)
- EPS8L1 (EPS8 signaling adaptor L1)
- SBNO1 (strawberry notch homolog 1)
- SFRP5 (secreted frizzled related protein 5)
- PDE4B (phosphodiesterase 4B)
- KLRB1 (killer cell lectin like receptor B1)
- INO80D (INO80 complex subunit D)
- HCG4B (HLA complex group 4B)
- PP14571
- CLCN6 (Cl-/H+ antiporter 6)
- MUC5B (mucin 5B, oligomeric mucus/gel-forming)
- NR4A2 (nuclear receptor subfamily 4 group A member 2)
- NUPR1 (nuclear protein 1, transcriptional regulator)
- HTR5A (5-hydroxytryptamine receptor 5A)
- LMOD1 (leiomodin 1)
- BAZ2A (bromodomain adjacent to zinc finger domain 2A)
- PIK3IP1 (phosphoinositide-3-kinase interacting protein 1)
- RPL10L (ribosomal protein L10 like)
- CLIC2 (CLIC family member 2)
- VASH1 (vasohibin 1)
- CD74 (CD74 molecule)
- CST4 (cystatin S)
- FGFR1 (fibroblast growth factor receptor 1)
- RIPOR2 (RHO family interacting cell polarization regulator 2)
- HEG1 (heart development protein with EGF like domains 1)
- DDIT3 (DNA damage inducible transcript 3)
- NEU3 (neuraminidase 3)
- PLCG1 (phospholipase C gamma 1)
- PKD1 (polycystin 1, transient receptor potential channel interacting)
- ANTXR1 (ANTXR cell adhesion molecule 1)
- PPP1R15A (protein phosphatase 1 regulatory subunit 15A)
- NPFF (neuropeptide FF-amide peptide precursor)
- SRCAP (Snf2 related CREBBP activator protein)
- CNNM2 (cyclin and CBS domain divalent metal cation transport mediator 2)
- C1orf54 (chromosome 1 open reading frame 54)
- NCALD (neurocalcin delta)
- PTPN21 (protein tyrosine phosphatase non-receptor type 21)
- CA5B (carbonic anhydrase 5B)
- PTGS2 (prostaglandin-endoperoxide synthase 2)
- SV2B (synaptic vesicle glycoprotein 2B)
- CXCR4 (C-X-C motif chemokine receptor 4)
- MAPK8 (mitogen-activated protein kinase 8)
- RAB6A (RAB6A, member RAS oncogene family)
- EIF4G2 (eukaryotic translation initiation factor 4 gamma 2)
- APBB1 (amyloid beta precursor protein binding family B member 1)
- CLMN (calmin)
- LRRC75B (leucine rich repeat containing 75B)
- MST1 (macrophage stimulating 1)
- ESRRG (estrogen related receptor gamma)
- GNAQ (G protein subunit alpha q)
- CACNG5 (calcium voltage-gated channel auxiliary subunit gamma 5)
- PTAFR (platelet activating factor receptor)
- HERPUD1 (homocysteine inducible ER protein with ubiquitin like domain 1)
- SYT17 (synaptotagmin 17)
- C1orf105 (chromosome 1 open reading frame 105)
- SP4 (Sp4 transcription factor)
- PLEKHS1 (pleckstrin homology domain containing S1)
- RFPL3 (ret finger protein like 3)
- CSF1R (colony stimulating factor 1 receptor)
- CST1 (cystatin SN)
- CTSS (cathepsin S)
- PKP4 (plakophilin 4)
- PDE4DIP (phosphodiesterase 4D interacting protein)
- DHRS12 (dehydrogenase/reductase 12)
- CACNB1 (calcium voltage-gated channel auxiliary subunit beta 1)
- HES2 (hes family bHLH transcription factor 2)
- NPY6RP (neuropeptide Y receptor Y6, pseudogene)
- PAX5 (paired box 5)
- SGCD (sarcoglycan delta)
- MUC3B (mucin 3B, cell surface associated)
- CCDC121 (coiled-coil domain containing 121)
- CREB3L1 (cAMP responsive element binding protein 3 like 1)
- KRT34 (keratin 34)
- LAT2 (linker for activation of T cells family member 2)
- EDA (ectodysplasin A)
- IL6 (interleukin 6)
- ITPK1 (inositol-tetrakisphosphate 1-kinase)
- FEZ1 (fasciculation and elongation protein zeta 1)
- CD226 (CD226 molecule)
- PSG4 (pregnancy specific beta-1-glycoprotein 4)
- ARHGEF10 (Rho guanine nucleotide exchange factor 10)
- ZNF518A (zinc finger protein 518A)
- SLC2A9 (solute carrier family 2 member 9)
- KIF1C (kinesin family member 1C)
- RAB2A (RAB2A, member RAS oncogene family)
- MAP3K8 (mitogen-activated protein kinase kinase kinase 8)
- LIMD2 (LIM domain containing 2)
- GRK4 (G protein-coupled receptor kinase 4)
- DPF3 (double PHD fingers 3)
- NUP54 (nucleoporin 54)
- KANSL1L (KAT8 regulatory NSL complex subunit 1 like)

Decreased expression (96):
KLRG1, PDE8B, RFPL1, PPP1R3C, AXIN1, RBM12B-AS1, DOK5, MED31, IFI44L, ADGRB2, MRPL41, ZNF768, ERCC4, CNN1, OR10H1, PRM2, CBLIF, IFNA14, CD101, AFAP1, LLPH, LOXL3, LRRC37A4P, LNPEP, KANSL3,
SMR3A, CATSPERZ, PKD1L1-AS1, LENEP, OLFML2B, IRAK4, PRKG2, KCNN1, GPR19, AKR1B1, GPATCH2L, BCAS3, TASL, STEAP4, TFAP4, LIME1, CCT6B, POLR1F, RAB40A, H2AC15, FCER1A, C22orf46P, IFT140, XPNPEP3, IL36RN,
COMP, CCDC198, P2RY6, VLDLR, PARP6, CLCA1, MYO15A, USP20, ZBTB6, NOTCH4, ZFHX3, FBXL15, SCUBE3, PHEX, ZFP30, ATP1A3, BAK1, MTA2, FRMPD1, DRC9, ORAI3, ALOX12, PXMP4, GTF2A1, PAIP2B,
RNF2, HPR, ERMP1, ZNF140, GABRP, WNT1, FBXW7, DGCR5, ZNF639, USB1, PODNL1, OR2F1, DNAH7, EGOT, LYPD3, BTC, RIN1, SLC9A5, COL9A2, SMPDL3B, MAGEA6
